Organism: Homo sapiens
Source: Enrichr library HDSigDB Human 2021
Set type: gene signatures collected for Huntington's disease research
Resource: https://www.hdinhd.org/

Genes (112):
- ADAMTSL3 (ADAMTS like 3)
- ADTRP (androgen dependent TFPI regulating protein)
- AKAP12 (A-kinase anchoring protein 12)
- AMIGO2 (adhesion molecule with Ig like domain 2)
- ASGR1 (asialoglycoprotein receptor 1)
- ASTN2 (astrotactin 2)
- B3GLCT (beta 3-glucosyltransferase)
- BDKRB1 (bradykinin receptor B1)
- BHLHE40 (basic helix-loop-helix family member e40)
- BMPER (BMP binding endothelial regulator)
- CCN3 (cellular communication network factor 3)
- CD52 (CD52 molecule)
- CD6 (CD6 molecule)
- CDH7 (cadherin 7)
- CDT1 (chromatin licensing and DNA replication factor 1)
- CHODL (chondrolectin)
- CNTN4 (contactin 4)
- COL12A1 (collagen type XII alpha 1 chain)
- COL24A1 (collagen type XXIV alpha 1 chain)
- CPLX1 (complexin 1)
- CPXM2 (carboxypeptidase X, M14 family member 2)
- CRYBB1 (crystallin beta B1)
- CRYGD (crystallin gamma D)
- CRYM (crystallin mu)
- CYP26A1 (cytochrome P450 family 26 subfamily A member 1)
- DCBLD1 (discoidin, CUB and LCCL domain containing 1)
- DOK7 (docking protein 7)
- DPY19L1 (dpy-19 like C-mannosyltransferase 1)
- EPPK1 (epiplakin 1)
- ESRRG (estrogen related receptor gamma)
- ETV1 (ETS variant transcription factor 1)
- FABP6 (fatty acid binding protein 6)
- FER1L4 (fer-1 like family member 4 (pseudogene))
- FMN1 (formin 1)
- FN1 (fibronectin 1)
- FRAS1 (Fraser extracellular matrix complex subunit 1)
- FRMPD2 (FERM and PDZ domain containing 2)
- FRMPD2B (FERM and PDZ domain containing 2B (pseudogene))
- FUT1 (fucosyltransferase 1 (H blood group))
- FXYD6 (FXYD domain containing ion transport regulator 6)
- FXYD6P3 (FXYD domain containing ion transport regulator 6 pseudogene 3)
- GAL3ST1 (galactose-3-O-sulfotransferase 1)
- GALNTL5 (polypeptide N-acetylgalactosaminyltransferase like 5)
- GFRA1 (GDNF family receptor alpha 1)
- GPRIN2 (G protein regulated inducer of neurite outgrowth 2)
- GRB14 (growth factor receptor bound protein 14)
- GRM8 (glutamate metabotropic receptor 8)
- GUCA1B (guanylate cyclase activator 1B)
- HAPLN4 (hyaluronan and proteoglycan link protein 4)
- HS3ST2 (heparan sulfate-glucosamine 3-sulfotransferase 2)
- HS3ST5 (heparan sulfate-glucosamine 3-sulfotransferase 5)
- IGFBP6 (insulin like growth factor binding protein 6)
- IPCEF1 (interaction protein for cytohesin exchange factors 1)
- ISM1 (isthmin 1)
- KCNH5 (potassium voltage-gated channel subfamily H member 5)
- KCNJ16 (potassium inwardly rectifying channel subfamily J member 16)
- KHDRBS2 (KH RNA binding domain containing, signal transduction associated 2)
- KLHL13 (kelch like family member 13)
- KRT19 (keratin 19)
- LHFPL6 (LHFPL tetraspan subfamily member 6)
- LRP2 (LDL receptor related protein 2)
- MADCAM1 (mucosal vascular addressin cell adhesion molecule 1)
- MBP (myelin basic protein)
- MLIP (muscular LMNA interacting protein)
- MOBP (myelin associated oligodendrocyte basic protein)
- MYO15A (myosin XVA)
- MYO1E (myosin IE)
- NDST4 (N-deacetylase and N-sulfotransferase 4)
- NEFL (neurofilament light chain)
- NRSN1 (neurensin 1)
- NTNG1 (netrin G1)
- NTSR1 (neurotensin receptor 1)
- NUDT10 (nudix hydrolase 10)
- NUDT11 (nudix hydrolase 11)
- NXPH2 (neurexophilin 2)
- OCA2 (OCA2 melanosomal transmembrane protein)
- OPN3 (opsin 3)
- PCDH11X (protocadherin 11 X-linked)
- PCDH11Y (protocadherin 11 Y-linked)
- PCP4 (Purkinje cell protein 4)
- PCSK1 (proprotein convertase subtilisin/kexin type 1)
- PKD2L1 (polycystin 2 like 1, transient receptor potential cation channel)
- PPEF1 (protein phosphatase with EF-hand domain 1)
- PTGER3 (prostaglandin E receptor 3)
- RAB3B (RAB3B, member RAS oncogene family)
- RGS4 (regulator of G protein signaling 4)
- RIT2 (Ras like without CAAX 2)
- RPRM (reprimo, TP53 dependent G2 arrest mediator homolog)
- SATB1 (SATB homeobox 1)
- SATB2 (SATB homeobox 2)
- SEMA3D (semaphorin 3D)
- SKAP1 (src kinase associated phosphoprotein 1)
- SLC17A6 (solute carrier family 17 member 6)
- SLC6A20 (solute carrier family 6 member 20)
- SORCS1 (sortilin related VPS10 domain containing receptor 1)
- SPTSSB (serine palmitoyltransferase small subunit B)
- STAC (SH3 and cysteine rich domain)
- STAT4 (signal transducer and activator of transcription 4)
- STMN1 (stathmin 1)
- STYK1 (STY kinase 1)
- TESPA1 (thymocyte expressed, positive selection associated 1)
- TOX (thymocyte selection associated high mobility group box)
- TRMT9B (tRNA methyltransferase 9B (putative))
- TSHZ3 (teashirt zinc finger homeobox 3)
- UTS2 (urotensin 2)
- VAV1 (vav guanine nucleotide exchange factor 1)
- VGLL3 (vestigial like family member 3)
- VSNL1 (visinin like 1)
- VWC2L (von Willebrand factor C domain containing 2 like)
- WFDC2 (WAP four-disulfide core domain 2)
- WNT7B (Wnt family member 7B)
- ZNF385B (zinc finger protein 385B)

Gene list: Markers Of Subiculum In Hippocampal Formation PMID22996553
Study: PMID:22996553
